POLQ
Homo sapiens, Harmonizome dataset CM4AI KOLF21J CRISPRi Gene Perturbation Atlas

polymerase (DNA directed), theta.  (NCBI Entrez Gene Database, 10721)

Set type: gene perturbation
Association: gene-gene perturbation associations by differential expression of gene A following perturbation of gene B
Measurement: gene expression by RNA-seq

Increased expression (211):
TSSK4, CELA3A, SLC35G5, MYBPC3, ADTRP, TMEM191B, SSMEM1, MID2, FAM221B, SLC28A3, PRSS41, PDIA2, DNASE1L3, CFHR1, GJA3, HLX, SRMS, SLC6A4, DUXA, IGFL2, SPAM1, SCGB3A1, S100A5, LRRC63, TDO2,
KIAA1755, EMCN, CCDC89, RNASE6, METTL21C, FXYD3, AMIGO3, PSD2, NMUR2, NMUR1, SPACA5, RFX6, HBD, LBX2, IL2RA, PRDM12, TMC8, KLLN, SP5, CSNK2A3, OR6B1, COL19A1, LOC124900192, TMEM275, CCDC9B,
VSIR, GBP7, PROP1, LTB4R2, CCER2, HTRA4, PLN, LORICRIN, MSANTD5, ODAPH, SPMIP9, OR56B2, ZC3H11C, REELD1, MDFIC2, GREP1, TMEM238L, CFAP95, POU2AF2, FRG2C, SRGN, SCRT1, DAO, PCDHA8, PCDHA3,
OR10AD1, OR2A25, FAM153A, LOC124906892, SLC22A10, KLRF2, SPDYC, S100G, OR6F1, ABCC12, ABCA9, GATA1, LTB, DLK2, COX8C, BLNK, SASH3, WEE2, GHRH, CYP26B1, AQP7, FATE1, SYNE3, RGSL1, MXRA7,
LRTM2, KCNA6, RGS13, ERICH4, ZC3H12D, MAGEA2B, PCDHGB5, HS3ST3A1, TBPL2, ZNF679, PRSS55, TPPP3, PRR35, HHLA1, PPP1R14D, MS4A7, FBXO47, IFNL4, C2CD4D, COX6A2, TRIM50, ALDH3B2, C16orf78, SPINK9, TDRD10,
WFDC5, KLF1, SMIM23, ANKRD61, S100Z, HLA-DQA1, DLX2, ZNF648, BPIFC, TTC36, BTG4, FCAR, CNGB1, TRPM5, DDI1, WFDC10A, OR10G3, CLCA1, OR14A2, NLRP14, CHRDL2, STOML3, GCNT3, FCER1G, FRMPD2,
ADAM29, RERGL, DCT, NPAS4, NUTM2D, CARD9, EPX, PSG3, POTEE, LPAR5, ANKRD33, FUT6, TMEM31, HIGD2B, ONECUT2, PCDHGA5, WWP1, C11orf86, ZBTB6, CLSTN1, RAB11FIP3, CCDC91, FAXDC2, NNAT, STT3B,
RAB19, GLIPR1L2, TMEM50A, ECT2, HDAC9, KIF14, KDM3B, SETD9, EDA, PTH2R, ADAM20, MINDY2, ARHGDIB, CAMK2A, SYNGR4, CXCR2, ZNF451, ELMO2, TAF1, KCTD11, VMA12, TKT, MAPK8, ZFP62, HYAL3,
CLU, DSCC1, RWDD4, ETV3, SNX12, UBIAD1, DHRS4, ZNF181, KRAS, IFT54, DDX59

Decreased expression (101):
H3C2 C1orf146 TDRD1 TTPA OXT MPL PTGS2 KIAA2012 SLC22A7 LEP HIGD1C ADAMTS18 ANKRD30A LKAAEAR1 NLRP3 ZNF396 SFXN3 XKR9 OR10A2 CFAP299 SPACDR AJM1 ATP5MC3 TRMO VN1R1
ELOVL3 TMEM40 TFPI PLEKHG7 STKLD1 ATP6V1H USP26 DCAF4L1 RASSF10 C17orf78 TMEM45B CRYBA1 RRM2 CPSF4L LCT DES LRRC26 GALNTL5 FGF11 CD53 PRPF39 JPH2 MFNG XRCC2 ZNF878
MRPS11 REM2 TRPM2 ARHGDIG SHISA7 EPHA8 NME5 BCL2L13 MBTD1 MAFF GLB1 RNF215 TRPM7 OR2H2 SARNP SYNGR3 EIF3D FHOD3 USP51 TUFM BZW1 CCDC92B MMP21 VAT1 ZNF154
EPC2 COL9A1 NCR1 PWWP3B GK OAF HPS4 PUM1 SOX10 VSTM2B NOX3 PPP1R3C LAMC2 NUDT16L1 PLA2G6 SGIP1 POLI OSBPL10 INTS3 GRPR HRC SOD3 SEC14L4 RAB5A PYGB
TNFRSF10C
